Organism: Rattus norvegicus
Source: Enrichr library TG GATES 2020
Set type: genes differentially expressed in rat or human cells and tissues after a compound
Resource: https://toxico.nibiohn.go.jp/english/

Genes (1969):
Angptl2, Negr1, Polr3e, Ap1s3, Tk1, Swt1, Bkgd, Arfip1, Slc6a13, Chd1, P4ha1, Zfp207, Tmem259, Nolc1, Ipo5, Thrsp, Atpsckmt, Zfand2a, Gmppb, Nif3l1, Pfkm, Cyp1a2, Zrsr2-ps1, Tmem252, Nufip2,
Iqgap3, Fbxo21, Nat9, Esf1, Fbxo27, Plekhb1, Ciapin1, Tefm, Slc16a6, Dnajb1, Kiaa0040, Zng1a, Timm17a, Plpp5, Cmtm3, Prelp, RT1-CE1, Carhsp1, Cyth3, Mest, Rptor, Stip1, Tmem218, Add3, E2f4,
Ranbp2, Tbc1d15, Serpine2, Arrb2, Fcer1g, Eif4ebp3, Sgf29, Pdzrn3, CRXOS, Lrp5, Nsun2, Dapk1, Gucy1a1, Hacd3, Cmc1, Gtf2h1, Dlgap1, Psmc6, Nfe2l2, Tmed4, Polr1g, Abcb1a, Tbc1d10a, Rmp24, LOC100909928,
Lysmd2, Ptgr2, Mrps18b, Tagln, Bfar, Nup153, Fam220a, Nifk, Ces1d, Sox4, Dera, Psmc2, Afg2b, Cdkn1a, Anxa3, Naa10, Abcb9, Gramd2b, Pdia4, Zfp266, Dsc2, Lrat, Clint1, Riox2, Crls1,
Slc43a2, Ltv1, Tbc1d31, Nup35, Golt1a, Wapl, Pls1, Wipi1, Parva, Usp10, Atf7ip, Srxn1, Aplp2, Ly86, Glrx, Rxrg, Nadk2, Trmt1, Tasor2, Gulo, Tomm5, Sat2, Ccser2, Ppp3r1, Il1rap,
Nomo1, Aldh4a1, Rtel1, Ahcyl2, Luc7l1, Pth1r, Hsph1, Depdc1b, Uimc1, Hspa1a, Vkorc1, Fbln5, Grk5, Bmf, Zfp874b, Ube2c, Plk1, Psmd5, Tfcp2l1, Insig2, Sfi1, Lpl, Cltb, Rnf4, Znrf2,
Bcl6b, Arl6ip1, Cdk20, LOC100910973, Trim5, Dst, Cd47, Cnpl, Enpp1, Psmc4, Serpinh1, Coa5, Cpt2, Isy1, Edrf1, Pabpc1, Nop2, Foxn3, Creld2, Ndrg2, Prkra, Sox7, Eif3m, Bcl2l11, Shq1,
Arap2, Mapk8, Malsu1, Pdk4, Slc45a3, Lgals2, Tom1l3, Arhgdib, Zswim7, Hsdl2, Rnf144a, Pelo, Apaf1, Ppp2r5e, Gpc3, Ticam1, Serpina6, Thumpd3, Nob1, Nucleolin, Psmb8, Iars1, Agps, Frat2, Tcf19,
Bud23, LOC102547700, Ap1m1, Arrdc3, Suox, Sesn1, Emg1, Mdn1, Ifrd1, Aurkb, Exosc5, Cxcl9, LOC102546572, Gemin4, Rab6a, Rbm34, Epb41l2, Tspan3, Akap8, Pola2, Crybg2, Angptl4, Irgm2, Fcna, LOC102550606,
Oaz2, Anxa5, Slc15a3, Rrp15, Fkbpl, Efemp2, Zbtb42, Ppp4r3a, Wfdc1, Slc5a3, Anxa7, Itgav, Ide, Tfpi, Ctu2, Acsl5, C5ar1, LOC100911534, Mbtd1, Cby1, Kti12, Ciao1, Sulf2, Pycard, Hsp90ab1,
Polb, Cd5l, Aen, Cebpz, Gars1, Cdca2, Slc52a2, Nt5c3b, Tcf12, Cdk2ap2, Cdh2, Tbl1x, Nusap1, Espl1, Ppic, PRSS43, Loxl1, Ttc27, Trim37, Slc30a5, Degs1, Srfbp1, Cox19, Nsfl1c, Borcs8,
Rfc3, Plaat3, Ptms, Cops3, Gstt1, Ncaph2, Pmvk, Eef1akmt2, Rrp8, Nop16, Metap1d, Mcpt1, Hexa, Mrpl49, Rb1, Hspb8, Itgb3bp, Ifitm3, Scrn1, C13h1orf21, Usp15, Btbd2, Cyp2b3, Lect2, Phf7,
Rpa1, Gpatch8, Pip4p2, Psmb2, Dnajb11, Crym, Palmd, Crebrf, Mief1, Atp2b2, Sestd1, Lancl1, Gtf3a, Rint1, Slc30a7, Pabpn1, Vps26a, Fam120c, Naa15, Smtn, Abcg8, Myh10, RT1-Ba, Tom1l2, Mafk,
Cdkn2c, Qtrt1, Gstm7, Sirt4, Mdp1, Pdcd11, Mylip, Siral2, Ints2, Ccdc93, Nol6, Rnf141, Svil, Srsf10, LOC100912093, Abcg2, Trib3, EIF3J1, Slc11a2, Serp1, Lgals1, Spry4, Eif2a, Slfn3, Slc17a3,
Rnf128, Slc17a4, Adgre1, Ppm1g, Hrk, Wdr12, Pdgfrb, Ncoa5, Sparc, Hnrnpll, Fads2, Nudcd1, Sult1c2a, Josd1, Cep78, Mrpl17, Serpina7, Sectm1b, Spc24, Paqr7, Dnm1l, Flad1, Abce1, Nus1, Riox1,
Il15, Ypel3, Cpsf6, Ube2j1, Txnrd1, Kif18b, Tubb6, Ttyh3, Kynu, Ackr4, Dctpp1, Coq10a, Aimp1, Ca2, LOC501038, Parp1, Taf1d, FAM149B, Kdm8, Nap1l1, Klrg1, Tnfrsf1a, Trit1, Rrp7a, Asf1a,
Nop58, Fchsd2, Cpa3, Tmem86a, Ccdc117, Evl, Gna11, Plin2, Fabp2, Rpp38, Limd2, Tril, Ppara, Pla2g4a, Fastkd2, Angptl6, Tep1, Pmm2, Orc4, Psmc5, Klf2, Irf2bp2, Pigp, Mki67, Gas5,
Ptgr3, Cmya5, Hmox1, Unkl, Pik3cb, Rcor1, Ppp1r27, Rbm5, Ccar1, Ppan, Lratd2, Trim32, Sanbr, Nup58, Ggact, Tcf7l2, Akr1b1, Atp6v1g1, Adam11, Psma5, Coq8b, Mims1, Nr2c2ap, Thnsl1, Cgn,
Prrc1, Plekhh1, Psma6, Ube4b, Scnn1a, Col1a1, Ddx28, Prmt7, Zfp36l1, Ubqln1, Acot4, Cstf3, Ankib1, Cpsf2, Rdh5, Akr1c3, Atr, Capn2, Nagk, Gclm, Slc22a17, Taf1, Nr3c1, Adam15, Psmd13,
Palm2akap2, Tm7sf2, Mef2d, Ech1, Rcn3, Polr3c, Prkci, Pklr, Hsd11b2, Dnajc2, Limk2, Pdxkl1, Pafah1b2, Cdca8, Ddx18, Lamtor3, Tyms, Mlxipl, Nr1d1, Ston2, Mad2l1, Pus1, Prune2, Cyp2c23, Igtp,
Rbm17, Dnajb9, Tdrd3, Smim24, Neu2, Rnps1, Ulk2, Dhx30, Hacd2, Ncdn, Nlrx1, Cxxc1, Hmces, Scarb2, Rac2, Smoc1, Ccno, Adarb1, Atrn, Pabpc1l2a, Mrpl51, Aadac, Arhgef40, Adcy10, Eif2d,
Lrrc59, Emc6, Qsox2, Gas6, Aifm2, Zfp27, Krt18, Tpr, Rnasel, Ccdc28a, Cetn2, Pmepa1, Fundc2, Stn1, Cemip2, Cyp26b1, Kcmf1, LOC100910558, Spag5, Cd1d1, Me1, Ugt2b1, Sorbs3, Ssr3, Cyp2d3,
Ftsj3, Zfp664, Nufip1, Mphosph10, Nsun5, Pdcd4, Ube2h, Tbl3, Rnaseh2a, Gbgt1, Ncbp1, Vegfc, Smim22, Incenp, Ctps1, Nipsnap3b, Hmgcr, Farsa, Spc25, Rab7a, Tmem9, Depdc1, Tnpo1, Trim25, Rwdd4,
Foxo3, Miox, Pyroxd2, Arrdc2, Ifgga2l1, Map2k6, Npas2, Ppp1r14a, Wwc3, Zfp598, Arhgap4, Itgal, Dusp6, Snx21, Napsa, Dennd2a, Aqp1, Dlgap5, Ddit3, Cisd3, Slc2a5, Ecpas, Igfals, Slc35e1, Umps,
Dennd1b, B3galt4, Amy1, Tfe3, Slc27a1, Polr3f, Hsp90b1, Haus4, Fggy, Cdkn3, Tfb1m, Elapor1, Col6a1, Pde12, Cenpw, Spink1, Slc17a2, Sec23b, Acss2, Tsx, Bub1, Gjb2, Hyou1, Csrp2, Amigo1,
Smyd4, Gnpnat1, Abcd1, Siae, Odc1, Aimp2, Ppdpf, Mgll, Hacd1, Nim1k, Slc39a6, Fkbp11, Mmgt2, Mgmt, Azin2, Aig1, Lyrm2, Slc35e3, Hexim1, Ccdc92, Gmps, S1pr1, Tmem79, GM20498, Cmtm6,
Nrg1, Ncapd2, Med21, Hdhd2, H2az1, Pggt1b, Znhit2, Cavin3, Gpld1, Stx5, Cct4, Tmed3, Slc34a2, Rpl7l1, Pop7, Rbm18, Rasd1, Mmp15, Lcmt1, Wdr89, Nsmce1, Ube2q2, Gpt, Rrs1, Osbpl11,
Yipf1, Impdh2, Cdc37l1, Slc25a28, Nek6, Aatf, Npr1, Idh2, Igfbp7, Afg3l2, Flna, Senp2, Lap3, Lipa, Hikeshi, Tut1, Nek4, Psmb4, Arfgap3, Pus3, Ufm1, Baz1a, Coq10b, Znrf1, Krt19,
Islr, Nfil3, LOC100912031, Zbtb5, Hsd17b2, Trappc13, Prss23, Kif22, Htatip2, Bbox1, Aacs, Igfbp2, Slc46a3, Acly, Rtp3, ZNF436, Mxd3, Cutal, Slc19a1, Timm10b, Tinagl1, LOC134484068, Veph1, Cptp, Zc3h8,
Rnf138, Xpot, Cd99l2, Fxr1, Lman1, Snap29, Zfp612, Srsf6, Slc3a2, Anapc2, Ptpdc1, Cth, Tmem144, Ptprn, Klf12, Slc19a2, KIS2, Fmo1, Utp4, Smagp, Abca8a, Fzd1, Akap1, Irak1, Cxxc5,
Hmcn1, Lama2, Apex1, Utp18, Ccdc28b, Abcc6, Rnf20, Mapkapk2, Trim26, Dcun1d2, Manf, Exosc4, Impact, Fdxr, Hnrnpa1, Chlsn, Gar1, Tmem184c, Phf20, Adam6, Ptpn21, Kifc1, NAIP3, Dcun1d5, Ctsc,
Psmc3, Cela1, Farsb, Fancb, Sesn2, Creb3l3, Ube2o, Dusp1, Ttk, Psmd6, Hectd1, Aldh5a1, Pnkd, Pnrc1, Aldoa, Sdf2l1, Fasn, Tsc22d1, Bnip3, C1S1, Ccdc120, Fsaf1, Extl1, Tmed9, Gatm,
Lima1, Slc16a7, Mlec, Rbm14, Spata13, Arl14ep, Spsb1, Hibch, Ribc1, Khnyn, Tmem185b, Urb1, Gnl2, Uso1, Aqp7, Mt2, Pter, Nle1, Snrpa, Adissp, Timm8a1, Ddx31, Apol7a, Crot, Mrm3,
Aldh1a1, Cdkn2d, Hgh1, Mrpl12, Crem, Magohb, Dmpk, Foxm1, Kif20a, Zfr, Macrod1, Ptprm, Arcn1, Nacc2, Ddx19b, Mex3c, Nxt1, Ska1, Trub1, Igfbp3, Anp32a, Cd81, Gnai3, Fam110a, Tmem120a,
Ncaph, Me3, Mpc1, Tspyl4, Sgk1, Stk40, Ube2g2, Fitm2, Timcc, Pced1b, Xpnpep2, Hltf, Lsm11, Tmsb4x, Uba7, Rangap1, Col4a2, Cct7, Xpo1, Cbfb, Cyp4a3, Asns, Exosc1, Heatr3, Reps1,
Amn1, Znhit3, Polr1b, Col1a2, Dicer1, Dact2, Donson, LOC100912167, Orc3, Tfg, Polr2c, Cotl1, Ube2t, Timm9, Akr1b15, Cyp4f6, Eif4e2, Popdc2, Col14a1, Tmem62, Dph5, Nip7, Ociad2, Kpna1, Cidea,
Hars1, Acbd6, Pygl, Usp14, Cct5, Psmg2, Apmap, Gla, Ubiad1, Wipf1, Foxo1, Vegfb, Alkbh1, Utp25, Parpbp, Ccnb2, Polr3d, Tomm20, Ptdss2, Osgin2, Ddc, Tmem39a, Pttg1, Epb41l5, E2f6,
Nopchap1, Sult1c3, Cog3, Inhbe, Polr1f, Tnfrsf12a, Ddx56, Spon2, Gngt2, Ufl1, Nol8, Ccdc86, C2h4orf46, Apbb3, Fstl1, C1qa, Polr3a, Atxn7l1, St6galnac3, Arhgap23, Gstm4, Vopp1, Slc48a1, Brix1, Mrpl38,
Mettl13, LOC102546432, Kxd1, Cdc42se1, Ebna1bp2, Cd82, Ulk1, Slc39a14, Mreg, Ammecr1l, Tradd, Gpr180, Ubxn4, Cinp, Txnl1, Ralgapa1, Cenpq, Inhba, Bub1b, Gdf11, Bex3, Sf3a1, Khk, Ccnyl1, Crip1,
Pex11g, Aspm, Nfat5, Rhbdf1, Bop1, Nectin2, Abat, Uspl1, Gbp2, Tbrg4, Lsg1, Ivd, Ppil3, Itga7, Psma1, Tmem245, Fahd2a, Zfyve21, Mcrip2, Mat2a, Nme3, Ap3m1, Acot1, Fastkd5, Acsl1,
Ube2k, Myo5b, Abi3bp, Rprd1a, Cdc25a, Ablim1, Colq, Anpep, Sh3bgrl3, Hspa5, Bbs12, Eif1ax, Chuk, Ube2f, Maf1, Kctd5, C12h12orf76, Psma2, Abcc4, Arfgef2, Gadl1, Arhgef28, Eif3g, Cdo1, Kif21a,
Gsr, Tuba4a, Nol9, Prxl2a, Cep70, Polr3g, Pinx1, Sltm, Clec2l, Wdr75, Abhd8, Rbfa, Fxyd6, Tnfaip2, Snx16, Smlr1, Papola, 2610008E11Rikl, Snx10, Cers6, LOC100912449, Hey1, Pgs1, Papss1, Pld1,
Clip2, Tagln2, Alg9, Bcl3, Lrp2, Mybbp1a, Ddx49, Scfd1, Pi4k2a, Pla2g12a, Sack1d, Paqr9, Bche, Epha2, Slc44a4, Nme6, Fxyd1, Npc2, Cldn14, Tatdn2, Eif2s1, Lgals3bp, Pmm1, Hspb1, Cyb561a3,
Klhl23, Sema3c, Prmt3, Pgam5, Golm1, Il1r1, Cyp2d4, Prnp, Rhobtb1, Smarcb1, Aco2, Ndc1, Il18bp, Rnf39, Slc6a8, Hycc2, Ccdc107, Cdk1, Psmd14, Pdxp, Mbtps2, Afg2a, Abcc8, Prodh1, Naa16,
Fabp5, Creg1, Abcd2, Snrpa1, Polr3b, Hnrnpf, Dhx58, Cryl1, Ifnar2, RBM12B1, Gnl3, Map4k4, Nt5dc2, Faxdc2, Nars1, Galm, Rig1, Bmp4, Cacna1f, Lsm12, Klhl24, Abitram, Utp14a, Poglut2, Bin2,
Tmem160, Jam2, Slc16a10, Hspa13, Xpo5, S100a11, Rangrf, Cd38, Ccdc127, Myl9, Tspan6, Nrep, Lcmt2, Ltbr, Rbms2, Cyp7a1, Sh2d4a, Slc10a1, Fn3k, Hes6, Rwdd3, Amigo3, Tpm2, Nfib, Naa30,
Cdca3, Olr59, Qprt, Sub1, Cyp4a1, Ldhd, Otud6b, Nuf2, Slc22a5, Aspa, Prcp, LOC100912991, Tmem140, Irs3, Glcci1, Smyd5, Plaa, Tmem41a, Acaca, Mms22l, Znhit6, Plpp3, Bend3, LOC102546992, Vstm4,
Krr1, Asap2, Ciao2b, Rpf2, CGCT, Tle2, Vps37a, Fabp3, Mrps2, Ruvbl2, Pdlim2, MTERF1A, Il18, Gpr68, Slco1a6, Otud4, Arhgap1, Junb, Dnmt3b, Nop14, Ankrd37, Ankrd44, Smc4, Mogs, Pex5l,
Ly6e, Bag3, Senp3, Nt5e, Fam13c, Cdca7, Ntmt1, Elovl5, Tceal9, Mrpl47, Praf2, GM14744, Dnaaf5, Fbn1, Ifrd2, Xpo4, Rprm, Ckb, Cxcl13, Stac3, Plekha4, Ca3, Hpgds, Mmp2, Smad2,
Gmfb, Ddx39a, Agtpbp1, Glud1, Pbk, ZMIZ1OS1, Nop56, Eif3b, Psme4, Rrm1, Shcbp1, Smim1, Armcx1, Hdc, Wnk1, Secisbp2, Grpel2, Acsl3, Zranb2, Bdh1, Stx2, LOC684841, Dab2ip, Tap1, Tnfrsf9,
Elac2, Trabd, RT1-Db1, Pno1, Setd7, Slc26a1, Id4, Gpatch11, Col8a1, Avpr1a, Slc2a1, Slc35b1, Rab5if, Yrdc, Mkks, Nqo1, Gtpbp4, Nid2, Slc25a37, MINDY4B-PS, Mknk2, Klf6, Thop1, Nat10, Pi4k2b,
Akt1s1, Mmgt1, Faap20, Cdk8, Fndc3b, Phlda2, Grwd1, Ephx1, Eif2s2, Srd5a1, Arhgef37, Ak6, Loxl2, IGF1SL2, Sapcd2, Fam32a, Col5a2, St8sia1, Stbd1, Slc1a4, Pgpep1, Irf6, Atad3a, Eif2b3, LOC102552343,
Vipr1, Cct8, GM4961, Bhlha15, Cgref1, LOC102550246, Cdc50b, Psmd3, Mgat2, Aftph, Riok3, Ptges3, Ubr3, Glrx2, Ptprf, Riok2, Psmb9, Rbp1, Csad, Snx24, Coq8a, Dnajc21, Ipo11, Pa2g4, Mims2,
Tbce, Steap3, Vim, Slc25a24, Snx8, Aif1, Topbp1, Smc2, Otc, Epas1, Wdr45, LOC100911627, Rbpj, Mmachc, Gstp3, Creld1, Lin7c, B2m, Itgb5, Cxcl12, Echdc1, Pak1ip1, L3mbtl2, Ddb2, Fam174c,
Adamts9, Dgkd, Gask1b, Nup43, Tafa4, Gucy1b2, St3gal5, Dnaja1, Gpt2, Grhl3, Creb3, Inhbc, Ercc6l2, Cdkn2aip, Zfp668, Usp9x, Fam114a1, Anp32e, Ccna2, Prps1, Zscan20, Tmem33, TMEM167, Kif23, Htra1,
Abcf2, Api5, Jpt2, Spire2, Ccl6, Mthfr, Uri1, Dynlt3, Kat2a, Ruvbl1, Sdr42e1, Abhd4, Ptger3, Pomgnt1, Slc20a1, Eml4, Rnf8, Bgn, Gss, Gbp7, H2ax, Tgfbrap1, Sod3, Gpd2, Mgam,
Arhgef19, Arpp19, Phospho1, Sez6, Mcts2, Chordc1, Them4, Btaf1, Slc6a9, Dab1, Ctf1, Tnrc6b, Gckr, Trmt10b, Wdr43, Slc16a12, Smg5, Polr1e, Cdc27, Pcmtd1, Mphosph6, Golt1b, Klc4, Lox, Rif1,
ST7-OT3, Zfp385a, Bcat2, Tsr1, Rell1, Myo1d, Foxk2, Atp11a, Suv39h2, Pik3c2g, Psmd4, Gadd45b, Psmb3, Sac3d1, Cyp3a23-3a1, Grb7, Rexo2, Rae1, Atf5, Uqcc6, Camsap1, Alg12, Cenpf, LOC102554026, Col6a2,
Ceacam1, Mis18a, Bet1l, Ddx27, Tstd3, Tbx3, Polr1c, Cyfip2, H2bc21, Cipc, Mcee, Tgfbi, Cenpm, Rasgrp2, Tcp1, Med7, Pea15, Fndc4, Ggct, Cln5, Ppp1r3b, Poc1b, Smim11, Xkr5, Fpgt,
Pde4b, Melk, Fdx2, Rrp1, Lzts3, Gpm6a, Col5a1, Lhfpl1, Ftcd, Wfdc2, Utp20, Pfdn4, Rgs16, H1f0, Prelid3b, Nfx1, Dtwd1, Timm29, Prpf40a, Hyal3, Ttpal, Taf4b, Hlcs, Det1, Pvr,
Lgsn, Nr1d2, Marcks, Marveld1, Gch1, Wnt2, Reck, Stab2, Bysl, Epb41, Rin2, Kmt2e, PLAC9A, Acsf2, Wfdc3, Gtse1, Prc1, LOC102555928, Gpx2, Akr1c1, Ethe1, Tpst2, Zpr1, Dph3, Ccnf,
Kdelr3, Ccnb1, Cdv3, Glyatl2, Retreg1, Plvap, Rdh11, Snx19, Preb, Birc5, Rrp9, Psmd1, GM50478, Ezh2, Flot1, Ect2, Mix23, Dcaf8, Fmo4, Noct, Zbed3, Yars1, Ogfod1, Lig1, Ptprb,
Pacsin2, Slc25a48, Flvcr2, Ddah2, Wdr3, Gstm3, Top2a, Pla1a, Smn1, Lmna, Sqstm1, Gart, Mdm2, Slc25a20, Polr1a, Tmbim7, Ripply1, Arih1, Epm2aip1, Prkaca, Naa40, RT1-T24-4, Cdr2, Adrm1, Ndst1,
Rab3gap1, Iyd, Psmd7, LOC100909675, Clock, Enoph1, Tppp, Abcg5, Lipc, C8h11orf52, Ramp2, Mtpap, Txlna, Trmt61a, Wars1, Psen1, Zfp444, Hdgf, Folr2, Mtmr7, Dapk3, Cemip, Tle5, Fam3c, Anapc1,
Jagn1, Knstrn, Zbtb43, Sdad1, Mrpl24, Zmynd19, Hao1, Enc1, Naa25, Oxnad1, Ino80c, Btg1, Calml4, Daam1, Maff, Thoc5, Mak16, Sfpq, Ptrh2, Pprc1, Glt1d1, Ttc39b, H2AW, Pdk2, Cybb,
Gosr1, Usp39, Nkiras1, Ptprd, Chaf1b, Adgra3, Nampt, Pdcd2l, Ankrd24, Pcmtd2, Racgap1, Lix1l, Enpp5, Heatr1, Trim27, Ddx21, Col18a1, Tnnc2, Wdr46, Nol3, Col13a1, Pabpc4, Selenop, Prmt5, Pgrmc2,
Trim59, Ang, Slco2a1, Psmd2, Kif20b, Tcp11l2, Tap2, Txlng, Cep76, Atp2a2, Maged2, Slco1a4, Cyp51, Por, Ccdc134, Heca, Rab3gap2, Acacb, Cmip, Rnase4, Mx2, Ufd1, Eif2b1, Srsf2, Rad17,
Smarcad1, Ifi27l2a, Tma16, Cpq, Cep104, Gins4, Anxa2, Rab40b, Tm2d3, Ubxn2a, Tent4a, TRIM34B, Eppk1, Col6a3, Olfml3, Srp54a, Ubfd1, Mios, Josd2, Nol12, Scd, Plxnb1, Tp53rkb, Alg2, Slc68a1,
Rhbdd1, Nt5dc1, Csrp1, Rnaseh2c, Haus6, Ankh, Fam98a, Mrps34, Spata24, Rbx1, Cask, Hcfc2, Fam184a, Cant1, C5h1orf210, Bckdhb, Bzw2, Pole, Qrsl1, Pclaf, Uggt1, Ube4a, Zfp639, Hykk, Rbm19,
Gle1, Col3a1, Adprm, Slc25a23, Utp3, Dab2, LOC120102855, Lsm10, Dlc1, Zfp764l1, Cyp3a9, Abcc3, Slc6a6, Slc43a1, Cks2, Prdx6-ps2, Tmem50b, Dpy19l3, Mfsd11, Zfp143, Ca1, Lhfpl2, Prkcz, Mettl2a, Tomm70,
Ets2, Rnf113a2, Psmb5, Efna1, Nfkbib, Ywhag, Dpysl2, Ascc3, Hmmr, Hspe1, Cdc25b, Eif3d, Adsl, Mrpl55, Pxdn, Angel2, Nsf, Smtnl2, Mgst3, Eef1e1, Tcea3, Foxp1, Manea, Smad5, Emcn,
Zwint, Tp53i11, Noc2l, Aurka, Phf6, Rgs5, Rbm39, Ipo7, Lgals8, Pltp, Cd37, Ppp1r12a, Chpf2, Lrrc51, Psma7, Il13ra2, Aldh1b1, Wdr74, Entpd5, Tfap4, Mrto4, Srgn, Fam89a, C10h17orf58, Eif1a,
Yars2, Ipp, Igf2bp3, Tmem185a, Trim35, Nup54, Cct2, Tsen2, Mmd2, Desi1, Gpd1l, Rnf125, Stmn3, Zcchc3, Cdk19, Prkcb, Tfrc, Gclc, Pon3, Igsf10, Hsf1, Znrd2, Rtn4, Slc13a2, Cdc20,
Ihh, Nop9, Axl, St13, Tacc3, Spsb4, Psmd12, Fgl2, Fam53a, Thg1l, Diaph3, Gpr108, Gsta3, Eaf1, Sdr39u1, Rffl, Ca14, Polr2e, Fads1, Slc25a4, Alas1, Efna5, Trim65, Lyrm1, Rrp12,
Cdkn1c, S100a10, Dcn, Setd4, Rerg, Vwa8, Pias3, Gpr146, Hspd1, Vav2, Gpatch4, Ddhd1, Nfkbiz, Rars2, Rad51b, Cited2, Fbxo30, Slc66a1, Vnn1, Dimt1, Trmt6, Slc28a2, LOC102550824, Iqcc, Dus4l,
Mpg, Tp53inp2, Ifit2, Spryd7, Elp6, Gm2a, Pde4dip, Etfrf1, Atg4d, Gstcd, Slc39a8, Adamts7, Akr7a3, Cct6a, Sorl1, Dixdc1, Nsdhl, Ghrl, Cct3, Nol11, Txndc5, Adpgk, Pex7, Ahsa1, Gldc,
Zfp593, Pkdcc, Ghitm, Sertad3, Nploc4, Sds, Ajuba, Bola3, Eci1, Imp3, Bcs1l, Samd8, Lrpprc, Atosa, Rapgef4, Psmc1, Cimap1b, Jmjd6, Esm1, Dgcr8, Coro1c, Fbxl5, Eif3c, Dnajb5, Gtf2f2,
Oaf, Ipo4, Dstl1, Agxt2, Rrp1b, Ugdh, Sec22a, Cyp2t1, Arhgap11a, Otub2, Slc13a4, Traf4, Cenpt, Lhpp, P2ry14, Zdhhc7, Utp15, Emp1, Mgat4b, Lbp, Ndufaf4, Sar1b, H1f10, Isyna1, Cdk14,
Dut, Adm, Kbtbd3, Rnf114, Erln, Cacybp, Mtmr4, Ccng2, RGD1559600, Nmt1, Ppa2, Itgae, Dnajb4, Fubp1, Rbm10, R3hdm2, Sik2, Ppcs, Tsnax

Gene set: 24hr nimesulide
